Organism: Homo sapiens
Source: Enrichr library RNAseq Automatic GEO Signatures Human
Set type: genes differentially expressed between conditions of a GEO RNA-seq study

Up-regulated or higher (250):
ABCD4, ABCG1, ADCY6, ADRA2C, AFG3L1P, AHRR, AHSA2P, AKAP17A, ALS2CL, ANGEL2, ANKRD13D, ANKZF1, ANO9, AP5Z1, APBB2, APBB3, ARFGAP1, ARFRP1, ATR, AUP1, BAX, BCAR1, BRAT1, BRD9, BTG2,
CA12, CARMIL3, CCDC78, CCNL2, CCPG1, CDK10, CDK11A, CDK5RAP3, CENATAC, CENPT, CEP95, CH17-260O16.1, CHID1, CHKB, CHPF, CHRD, CLASRP, CLCN7, CLK1, CLK2, CLK4, CNST, COA6, COL5A1, CPHL1P,
CPT1B, CRABP2, CRACR2B, CREBZF, CTSH, CYB5D1, CYP1A1, DDR1, DDX51, DDX55, DENND4B, DHX34, DNAH11, E4F1, EDA2R, EDRF1, EMC6, EME2, ENC1, EPHA4, EPS8L2, FADS3, FAM110A, FAM156A, FAM171B,
FAM193B, FAM234B, FBXL6, FCHSD1, FER1L4, FHIP1B, FHL2, FOXI1, GABRP, GBA2, GDF15, GDPD3, GIGYF1, GOLGA8A, GOLGA8B, GPR68, GPS2, GUCY1A2, HDAC10, HERC2P2, HERC2P9, HNRNPH1, HPS5, ICE1, INPP5K,
ITGAV, ITGB6, JMJD7-PLA2G4B, KCNJ3, KIFC2, KITLG, KLHL17, LAMP1, LIME1, LPIN3, LUC7L, MALRD1, MAMDC4, MAN2A2, MAPK8IP3, MAT2A, MATCAP1, MATN2, MDM2, METTL16, METTL17, MIA3, MIB2, MME, MMP13,
MRNIP, MST1, MTCL1, MTERF4, MTHFD2L, MYO15B, MYSM1, NBPF11, NEIL1, NEURL4, NFE2L3, NHS, NINJ1, NKTR, NOTCH1, NPIPA1, NPRL2, NSUN5P1, OBSCN, ORC3, OSBPL7, OSGEP, PAN2, PARP6, PCSK2,
PGGHG, PIDD1, PIGG, PILRB, PKD1P1, PKD1P6, PLCG1, PLEKHG5, PLK2, PNISR, POFUT2, PPP1R16A, PPT2, PRPF39, PTBP2, RAD52, RAD9A, RAMP1, RBM39, RECQL5, RELL2, RFNG, RGL2, RHBDL1, RHPN1,
RP11-1212A22.4, RP11-295P9.13, RP4-583P15.15, RPS27L, RSRP1, RTEL1, RTEL1-TNFRSF6B, SCART1, SCD5, SCIN, SGSM2, SIN3B, SIRT7, SLC12A9, SLC30A1, SLC4A2, SLCO4A1, SMG1P7, SPINT1, SREK1, ST3GAL1, ST8SIA4, STAG3L4, STAG3L5P, STK11IP,
SYT12, TACC1, TAF1C, TAS1R3, TBC1D3L, TEPSIN, TEX14, TFPI, TGFB2, TIGAR, TIMP3, TM4SF1, TMEM229B, TMEM259, TMEM94, TMEM9B, TMTC3, TNFRSF10B, TNFRSF10C, TNFRSF12A, TNFRSF25, TPM2, TRAPPC14, TRERF1, TRIM13,
TSPYL2, TUBGCP6, UAP1L1, ULK3, UNC119, USPL1, UTP23, WASH6P, WASHC2A, WASHC2C, WDR97, ZMPSTE24, ZNF202, ZNF224, ZNF276, ZNF37A, ZNF37BP, ZNF692, ZNF75D, ZNG1A, ZNG1C, ZNG1E, ZNG1F, ZNHIT2, ZZEF1

Down-regulated or lower (250):
ABHD17C ACAT2 ACTG1 ADAMTS19 AIF1L ALDOA ANLN ANP32B ANP32E AP2B1 ARHGAP11A ASF1B ASPM ASS1 ATAD2 ATIC ATP1A1 ATXN1 BARD1 BIRC5 BLVRB BRCA1 BRCA2 BRIP1 C19orf48P
CAMK2D CDC25A CDC45 CDCA4 CDCA7L CDK1 CDKN2C CDT1 CENPE CENPF CENPN CENPU CEP55 CIP2A CIT CKAP2L CLIC3 CLSPN CMTM4 COPA COPG2 CRYBG3 DBNL DCLK1 DEPDC1
DHFR DPYSL2 DSCC1 DTL E2F2 E2F8 ECT2 ENO1 ERGIC1 FANCI FBXO5 FDPS FGFR4 FKBP5 FMN1 FTH1 GAPDH GAS2L3 GLA GLRA3 GMPS GNA14 GRHL2 H1-10 H1-2
H1-3 H1-4 H1-5 H2AC11 H2AC12 H2AC13 H2AC14 H2AC16 H2AC17 H2AC19 H2AC20 H2AC21 H2AC4 H2AC8 H2AX H2BC10 H2BC11 H2BC12 H2BC13 H2BC15 H2BC17 H2BC18 H2BC21 H2BC4 H2BC5
H2BC6 H2BC8 H2BC9 H3C1 H3C10 H3C12 H3C13 H3C14 H3C15 H3C2 H3C3 H3C7 H3C8 H4C1 H4C11 H4C14 H4C2 H4C3 H4C4 H4C5 H4C6 HAUS4 HIF1A HJURP HMGB2
HMGB3 HMMR HNRNPAB HPRT1 HSPB1 IDH2 IL20RA KHDRBS1 KIF11 KIF14 KIF15 KIF23 KNL1 LDHA LDLR LMNB1 LOXL1 LSS MAGED1 MARCKS MASTL MCCC2 MCM3 MCM4 MCM6
MKI67 MT2A MTHFD2 MUC1 MVD MYBL2 NAV2 NBL1 NCAPG NDC80 NEURL1B NRAS NSD2 NUSAP1 NYNRIN PABPC1 PBK PBX3 PCK2 PCLAF PDK1 PDXK PEA15 PFKFB4 PGD
PHGDH PKIB PKM PKMYT1 PLP2 POLA1 PPIF PRC1 PRIM1 PRPF19 PRR11 PSMB8 PTGES3 PTMA PTP4A1 QARS RAB25 RAB3D RAB7A RACGAP1 RDX RFC5 RHOA RHPN2 RMI2
RP1-34B20.21 RPL28 RRM2 S100A11 S100A14 SCD SEPTIN5 SFXN2 SKA3 SLC16A6 SLC1A4 SLC1A5 SLC2A4RG SLC6A6 SLFN5 SMARCC1 SMS SOX2 SPDEF STAT1 STAT3 STK24 STMN1 SUMO3 TADA3
TAGLN2 TCF19 TFDP1 TFRC TK1 TMPO TOB2 TOP2A TRANK1 TTK TUBA1B TUBA1C TUBB TYMS UBE2S UBE2T UGDH UNG WDHD1 ZNF367 ZNF525 ZNF625 ZNF701 ZNF736 ZNF850

Set: Runx1 Contributes Higher-Order Organization GSE75070 1
Study: GSE75070
